Organism: Homo sapiens
Source: DSigDB
Evidence: expression signature from Connectivity Map microarrays

Down in MCF7 cells (68):
- H4C2 (H4 clustered histone 2)
- H4C11 (H4 clustered histone 11)
- H4C12 (H4 clustered histone 12)
- SKP2 (S-phase kinase associated protein 2)
- KIF2C (kinesin family member 2C)
- H4C16 (H4 histone 16)
- H4C9 (H4 clustered histone 9)
- ZNF165 (zinc finger protein 165)
- KIF20A (kinesin family member 20A)
- PLK1 (polo like kinase 1)
- HSPA1B (heat shock protein family A (Hsp70) member 1B)
- PSRC1 (proline and serine rich coiled-coil 1)
- NDC80 (NDC80 kinetochore complex component)
- BUB1B (BUB1 mitotic checkpoint serine/threonine kinase B)
- H4C15 (H4 clustered histone 15)
- TOP2A (DNA topoisomerase II alpha)
- H4C6 (H4 clustered histone 6)
- H4C14 (H4 clustered histone 14)
- CCNF (cyclin F)
- HSPA2 (heat shock protein family A (Hsp70) member 2)
- H4C13 (H4 clustered histone 13)
- CDCA3 (cell division cycle associated 3)
- H4C4 (H4 clustered histone 4)
- KIF14 (kinesin family member 14)
- BUB1 (BUB1 mitotic checkpoint serine/threonine kinase)
- SEMA4C (semaphorin 4C)
- ESPL1 (extra spindle pole bodies like 1, separase)
- KIF18A (kinesin family member 18A)
- GTSE1 (G2 and S-phase expressed 1)
- KIF23 (kinesin family member 23)
- RIOX1 (ribosomal oxygenase 1)
- ATF7IP (activating transcription factor 7 interacting protein)
- CENPE (centromere protein E)
- TROAP (trophinin associated protein)
- H1-10 (H1.10 linker histone)
- ARMCX1 (armadillo repeat containing X-linked 1)
- CDC25C (cell division cycle 25C)
- H4C3 (H4 clustered histone 3)
- DLGAP5 (DLG associated protein 5)
- MKI67 (marker of proliferation Ki-67)
- CCNB1 (cyclin B1)
- E2F8 (E2F transcription factor 8)
- TTK (TTK protein kinase)
- HSPA1A (heat shock protein family A (Hsp70) member 1A)
- CDC20 (cell division cycle 20)
- H4C8 (H4 clustered histone 8)
- ASPM (assembly factor for spindle microtubules)
- H4C1 (H4 clustered histone 1)
- TACC3 (transforming acidic coiled-coil containing protein 3)
- H4C5 (H4 clustered histone 5)
- NUSAP1 (nucleolar and spindle associated protein 1)
- JADE2 (jade family PHD finger 2)
- CENPF (centromere protein F)
- HMMR (hyaluronan mediated motility receptor)
- CDCA8 (cell division cycle associated 8)
- AURKA (aurora kinase A)
- SLC35F6 (solute carrier family 35 member F6)
- OVOL2 (ovo like zinc finger 2)
- BRINP3 (BMP/retinoic acid inducible neural specific 3)
- PIMREG (PICALM interacting mitotic regulator)
- SPC25 (SPC25 component of NDC80 kinetochore complex)
- KIF18B (kinesin family member 18B)
- CXCL12 (C-X-C motif chemokine ligand 12)
- KIFC1 (kinesin family member C1)
- UBE2C (ubiquitin conjugating enzyme E2 C)
- GATA2 (GATA binding protein 2)
- TPX2 (TPX2 microtubule nucleation factor)
- CENPA (centromere protein A)

Up in MCF7 cells (171):
ABCB6, ABHD4, ADM, ADORA2B, AK4, ALDOC, ANGPTL4, ANKRA2, ANKZF1, ATF3, BBC3, BHLHE40, BIK, BNIP3, BNIP3L, BTG1, BTG2, CCN5, CCNG2, CDKN1A, CEL, CES2, CHAC1, CXCR4, CYFIP2,
CYP1A1, DDB2, DDIT3, DDIT4, DNAJB2, DPYSL4, DTNA, DUSP1, EEF1AKMT3, EFNA3, EGFR, EGLN1, EGR1, ENO2, EPAS1, EPHA2, EPS8L2, ERO1A, FAM162A, FAS, FBXO16, FBXO42, FDXR, FOS, FOSL1,
FOXD1, FXYD3, GADD45A, GBE1, GDF15, GGA2, GLS2, GPR87, GPRC5A, GYS1, HILPDA, HK2, HLA-B, HMOX1, HSPA13, IGFBP3, INHBE, INSIG2, IRF6, JAG2, KDM3A, KDM4B, KRCC1, LGALS8, LIF,
LIMK2, LOC101060321, LOC101060389, LOXL2, LPIN2, LPXN, LY6D, MAFF, MDM2, MIR3190, MIR3191, MIR612, MPZL2, MR1, MT1F, MT1G, MT1H, MT1HL1, MT1P3, MT1X, MT2A, MXI1, N4BP2L2, NCKIPSD, NDRG1,
NEAT1, NFE2L1, NFIL3, NOL3, NUDT13, ORAI3, OSMR, OXSM, P4HA1, P4HA2, PER1, PFKFB3, PGK1, PGM1, PHLDA3, PI4K2A, PKM, PLAU, PLAUR, PLIN2, PLK3, PLOD2, PMAIP1, PNRC1, PPFIA4,
PPME1, PPP2R5B, PSPH, PTPRE, RAB20, RASAL1, RGS20, RIOK3, RIPK4, RNF19B, RRAGD, SAV1, SERPINB5, SERPINE1, SERPINF1, SESN1, SFXN3, SH2B2, SLC1A4, SLC2A1, SLC30A1, SLC7A11, SPAG4, SPRY1, STC1,
SUSD6, TAP1, TBC1D3, TBC1D3C, TBC1D3F, TBC1D3H, TMEM45A, TNFAIP8, TNFRSF10B, TNIP1, TP53I3, VEGFA, VLDLR, WSB1, XPC, YEATS2, ZMAT3, ZNF292, ZNF365, ZNF395, ZNF654

Compound: 5109870
